LJP006 HCC515 24H-OSI-027-3.33
Homo sapiens, Enrichr library LINCS L1000 Chem Pert

Set type: genes differentially expressed after treatment with a drug or compound
Resource: https://clue.io/

Up-regulated or higher (41):
ID4 SFTPB ALDH5A1 SMAD3 YBX3 LTA4H TOM1L1 CPT1A RELB NEBL SYT1 CDKN1C SCNN1A CD81 CCL18 VAT1 TPP1 H2AC6 GRN CST1 TGFBI PDGFC CD9 TSC22D3 NPTX2
CCNG2 PPL SLC25A6 CHI3L1 CDK19 AHNAK2 LMO3 CREBL2 HBP1 ZNF91 PDGFD ZNF589 MAF ZC2HC1A ADIRF TM7SF2

Down-regulated or lower (41):
- IL6 (interleukin 6)
- CX3CR1 (C-X3-C motif chemokine receptor 1)
- MCM10 (minichromosome maintenance 10 replication initiation factor)
- CSRP1 (cysteine and glycine rich protein 1)
- CDC6 (cell division cycle 6)
- GPI (glucose-6-phosphate isomerase)
- PLAC8 (placenta associated 8)
- DDX21 (DExD-box helicase 21)
- MYBL2 (MYB proto-oncogene like 2)
- CEACAM1 (CEA cell adhesion molecule 1)
- DTL (denticleless E3 ubiquitin protein ligase adapter)
- CCL5 (C-C motif chemokine ligand 5)
- TMEM47 (transmembrane protein 47)
- LMNB1 (lamin B1)
- FABP1 (fatty acid binding protein 1)
- CXCL1 (C-X-C motif chemokine ligand 1)
- AK4 (adenylate kinase 4)
- TNS1 (tensin 1)
- RCAN1 (regulator of calcineurin 1)
- HBB (hemoglobin subunit beta)
- RRM2 (ribonucleotide reductase regulatory subunit M2)
- CXCL8 (C-X-C motif chemokine ligand 8)
- CASP10 (caspase 10)
- MUC4 (mucin 4, cell surface associated)
- PCNA (proliferating cell nuclear antigen)
- THBS1 (thrombospondin 1)
- S100A9 (S100 calcium binding protein A9)
- TYMS (thymidylate synthetase)
- ACKR3 (atypical chemokine receptor 3)
- TFRC (transferrin receptor)
- NR4A2 (nuclear receptor subfamily 4 group A member 2)
- EREG (epiregulin)
- RGS2 (regulator of G protein signaling 2)
- GBP1 (guanylate binding protein 1)
- RSAD2 (radical S-adenosyl methionine domain containing 2)
- IGFBP3 (insulin like growth factor binding protein 3)
- SIK1 (salt inducible kinase 1)
- ALDH1A1 (aldehyde dehydrogenase 1 family member A1)
- CCL2 (C-C motif chemokine ligand 2)
- GINS1 (GINS complex subunit 1)
- APOBEC3B (apolipoprotein B mRNA editing enzyme catalytic subunit 3B)
